# CPC002 VCAP 24H-oxymetazoline hydrochloride-10.0

Organism: Homo sapiens
Source: Enrichr library LINCS L1000 Chem Pert
Set type: genes differentially expressed after treatment with a drug or compound
Resource: https://clue.io/

Up-regulated or higher (49):
- AAGAB (alpha and gamma adaptin binding protein)
- ADA (adenosine deaminase)
- ALOX5AP (arachidonate 5-lipoxygenase activating protein)
- APOBEC3A (apolipoprotein B mRNA editing enzyme catalytic subunit 3A)
- APOBEC3B (apolipoprotein B mRNA editing enzyme catalytic subunit 3B)
- ARID3B (AT-rich interaction domain 3B)
- ASAP3 (ArfGAP with SH3 domain, ankyrin repeat and PH domain 3)
- ASMT (acetylserotonin O-methyltransferase)
- ATG12 (autophagy related 12)
- ATP5MJ (ATP synthase membrane subunit j)
- BABAM2 (BRISC and BRCA1 A complex member 2)
- BAZ2A (bromodomain adjacent to zinc finger domain 2A)
- BBS7 (Bardet-Biedl syndrome 7)
- BHMT (betaine--homocysteine S-methyltransferase)
- CASP6 (caspase 6)
- CEP104 (centrosomal protein 104)
- CFLAR (CASP8 and FADD like apoptosis regulator)
- COCH (cochlin)
- CPOX (coproporphyrinogen oxidase)
- CREM (cAMP responsive element modulator)
- CST8 (cystatin 8)
- CTSE (cathepsin E)
- CYP1A2 (cytochrome P450 family 1 subfamily A member 2)
- DEFB1 (defensin beta 1)
- DOCK9 (dedicator of cytokinesis 9)
- DYRK1B (dual specificity tyrosine phosphorylation regulated kinase 1B)
- EHD3 (EH domain containing 3)
- GNAT1 (G protein subunit alpha transducin 1)
- GTPBP8 (GTP binding protein 8)
- GUF1 (GTP binding elongation factor GUF1)
- INF2 (inverted formin 2)
- INHBE (inhibin subunit beta E)
- KAZALD1 (Kazal type serine peptidase inhibitor domain 1)
- KLHL9 (kelch like family member 9)
- MTCL1 (microtubule crosslinking factor 1)
- NRIP3 (nuclear receptor interacting protein 3)
- OLFML2B (olfactomedin like 2B)
- OSBPL7 (oxysterol binding protein like 7)
- PAK4 (p21 (RAC1) activated kinase 4)
- PPID (peptidylprolyl isomerase D)
- PPP1R17 (protein phosphatase 1 regulatory subunit 17)
- PRSS23 (serine protease 23)
- PTPN13 (protein tyrosine phosphatase non-receptor type 13)
- TMCO1 (transmembrane and coiled-coil domains 1)
- ULK2 (unc-51 like autophagy activating kinase 2)
- ZWILCH (zwilch kinetochore protein)
- ZWINT (ZW10 interacting kinetochore protein)
- ZXDB (zinc finger X-linked duplicated B)
- ZXDC (ZXD family zinc finger C)

Down-regulated or lower (39):
DPY19L2P2, TMEM109, FMO2, VAT1, APC2, CLEC16A, CEP135, SYPL1, NALF2, DPT, GNA15, C6orf62, PPFIBP2, ST3GAL5, EXTL1, ATP2B2, DOCK6, AKTIP, PMM2, NFIB, HYOU1, GAPDH, NUP93, TADA3, CGRRF1,
IDUA, DNPH1, CD47, HADHA, ADAM17, GAR1, CYCS, TOR1A, ATP8B2, COLGALT2, PLEKHJ1, BMAL1, APMAP, KNOP1
